Gene set: ZNF2
Species: Homo sapiens
Database: Harmonizome dataset CM4AI KOLF21J CRISPRi Gene Perturbation Atlas
Description: zinc finger protein 2. The protein encoded by this gene belongs to the C2H2-type zinc-finger protein family. The exact function of this gene is not known, however, zinc-finger proteins are known to interact with DNA and function as transcription regulators. Alternatively spliced transcript variants encoding different isoforms have been found for this gene. [provided by RefSeq, Apr 2014] (NCBI Entrez Gene Database, 7549)
Set type: gene perturbation
Association: gene-gene perturbation associations by differential expression of gene A following perturbation of gene B
Measurement: gene expression by RNA-seq

Increased expression (223):
KIRREL2, SPDYE4, OR10A3, ADTRP, SKOR1, TYRP1, LRG1, ASB17, ADAD2, REN, HES7, NANOS2, CABP4, LILRA4, SLC6A2, NPAP1, FGD2, USP26, FAM180A, MAGEB16, NPPB, OR51A7, GFI1, OTUD6A, GRIN2C,
PTGS2, MYO1G, FBXL17, PRDM1, GAD2, SPAG6, FAM9C, ALDH8A1, NAA11, HBM, WNT8B, GNAT3, LRRC10B, UMODL1, TRIM42, CX3CR1, LGI1, LEKR1, PNOC, NPIPA3, SOST, ZACN, CATSPERH, CCN6, ALPG,
FYB1, SQOR, ST6GALNAC2, HBG2, C20orf202, TMPRSS6, TAF1L, CATSPERZ, ACP4, SMIM45, SPATA31G1, SPMIP1, TEKTL1, SPATA31H1, DNAAF19, SMIM32, THSD8, EXOC1L, TMA7B, PRDM7, CSAG1, NKX2-4, PCDHA8, PCDHA7, FPR2,
TBX20, RAET1E, SLC22A16, CFHR3, TMPRSS11A, PCDHB11, CLDN5, ITK, LRRN4CL, ZNF683, PNPLA1, LRRC71, FGFBP1, OOSP1, MEOX1, BBS5, WNT11, PLEKHG7, CALML6, SERINC4, WFDC8, ANKRD66, BTNL3, AMIGO1, B4GALNT2,
A3GALT2, MAGEA11, CMTM2, CEACAM16, FCN1, HSPB9, TMIGD3, NUTM2F, AMER2, SLITRK6, PIK3C2G, IL36R, EMP1, KCNN4, MSMP, CAPSL, DEFB135, RBBP8NL, ORM2, SLC38A3, CA5A, CRHBP, SIGLEC11, KLK4, KLK11,
PLA1A, PATE4, HRCT1, HELT, IL1A, IL19, POTEG, GALNT15, VPREB3, LRRIQ4, ANKRD2, ASCL3, NLRP9, TMPRSS12, OR14A2, AOC1, MYOZ2, AHSG, TAS2R43, TMPRSS13, TGM7, SLX1A, GRAPL, PITX2, MAGEA9B,
PXT1, NPR3, CD22, ZBED6, CD3D, PRM1, CARD14, MYO15A, SLC30A10, CUTA, TINAGL1, CATSPER2, SLC15A3, ANXA2, SDS, CSAG3, HIGD1B, GRM2, CDH22, PUS10, C1orf74, DCAF17, ZNF701, GPD1L, STMP1,
SMAD3, ATP2B4, MUS81, OMD, CSRP2, APLF, NAIP, RBM17, ABCG4, ZFPM1, USP50, XRN1, NT5DC3, ZNF568, DIXDC1, REXO2, BACC1, MIER2, RADX, TIMM13, RCBTB2, DHRS4L2, RIMS4, CELSR3, LIPA,
TRMT11, PLAU, KLHDC1, ZNF292, SERPINI1, CMPK1, URI1, RPUSD4, TAF10, NIPAL1, ZNF510, ECI1, KHDRBS2, EID3, MKS1, RICTOR, SLC5A6, RRP7A, RNF38, SACK1F, SH3KBP1, FGFR1, PET100

Decreased expression (116):
- SNTN (sentan, cilia apical structure protein)
- AGTR1 (angiotensin II receptor type 1)
- HKDC1 (hexokinase domain containing 1)
- TRADD (TNFRSF1A associated via death domain)
- AKAP14 (A-kinase anchoring protein 14)
- ZNF467 (zinc finger protein 467)
- OR2AG2 (olfactory receptor family 2 subfamily AG member 2)
- GLOD5 (glyoxalase domain containing 5)
- SPINT3 (serine peptidase inhibitor, Kunitz type 3)
- BSX (brain specific homeobox)
- TNS4 (tensin 4)
- CD19 (CD19 molecule)
- NMUR1 (neuromedin U receptor 1)
- CNBD2 (cyclic nucleotide binding domain containing 2)
- SUN3 (Sad1 and UNC84 domain containing 3)
- NFE2 (nuclear factor, erythroid 2)
- DBNDD1 (dysbindin domain containing 1)
- NTRK1 (neurotrophic receptor tyrosine kinase 1)
- ERAS (ES cell expressed Ras)
- ENTPD8 (ectonucleoside triphosphate diphosphohydrolase 8)
- LPIN3 (lipin 3)
- SIM1 (SIM bHLH transcription factor 1)
- LHX8 (LIM homeobox 8)
- PHF24 (PHD finger protein 24)
- CSF1R (colony stimulating factor 1 receptor)
- CABCOCO1 (ciliary associated calcium binding coiled-coil 1)
- TMEM121B (transmembrane protein 121B)
- LIME1 (Lck interacting transmembrane adaptor 1)
- ACSBG2 (acyl-CoA synthetase bubblegum family member 2)
- CHIT1 (chitinase 1)
- TMIE (transmembrane inner ear)
- NPIPB9 (nuclear pore complex interacting protein family member B9)
- CNOT8 (CCR4-NOT transcription complex subunit 8)
- SLC10A1 (solute carrier family 10 member 1)
- FMR1NB (FMR1 neighbor)
- TNFRSF19 (TNF receptor superfamily member 19)
- RASL12 (RAS like family 12)
- TTC4 (tetratricopeptide repeat domain 4)
- MAMSTR (MEF2 activating motif and SAP domain containing transcriptional regulator)
- SPMIP2 (sperm microtubule inner protein 2)
- RAMP1 (receptor activity modifying protein 1)
- PIK3IP1 (phosphoinositide-3-kinase interacting protein 1)
- XK (X-linked Kx blood group antigen, Kell and VPS13A binding protein)
- CAGE1 (cancer antigen 1)
- EXD2 (exonuclease 3'-5' domain containing 2)
- CDCA8 (cell division cycle associated 8)
- PRELID2 (PRELI domain containing 2)
- CPSF2 (cleavage and polyadenylation specific factor 2)
- CTSZ (cathepsin Z)
- SERTAD4 (SERTA domain containing 4)
- PANK2 (pantothenate kinase 2)
- THEM4 (thioesterase superfamily member 4)
- BTN3A1 (butyrophilin subfamily 3 member A1)
- ZNF695 (zinc finger protein 695)
- DAP (death associated protein)
- WDR4 (WDR4 tRNA N7-guanosine methyltransferase non-catalytic subunit)
- FOXRED2 (FAD dependent oxidoreductase domain containing 2)
- CEP135 (centrosomal protein 135)
- TGIF1 (TGFB induced factor homeobox 1)
- NMNAT2 (nicotinamide nucleotide adenylyltransferase 2)
- DDX60L (DExD/H-box 60 like)
- CALCOCO2 (calcium binding and coiled-coil domain 2)
- ERBB4 (erb-b2 receptor tyrosine kinase 4)
- GNAI1 (G protein subunit alpha i1)
- CASR (calcium sensing receptor)
- SNX9 (sorting nexin 9)
- EXOC2 (exocyst complex component 2)
- YPEL2 (yippee like 2)
- GIPR (gastric inhibitory polypeptide receptor)
- HMGB1 (high mobility group box 1)
- PSORS1C2 (psoriasis susceptibility 1 candidate 2)
- TMC1 (transmembrane channel like 1)
- TGFB3 (transforming growth factor beta 3)
- EME2 (essential meiotic structure-specific endonuclease subunit 2)
- USP5 (ubiquitin specific peptidase 5)
- MAP6D1 (MAP6 domain containing 1)
- INSYN2B (inhibitory synaptic factor family member 2B)
- ACKR4 (atypical chemokine receptor 4)
- ECE2 (endothelin converting enzyme 2)
- OS9 (OS9 endoplasmic reticulum lectin)
- PNMA1 (PNMA family member 1)
- CARMIL3 (capping protein regulator and myosin 1 linker 3)
- CRKL (CRK like proto-oncogene, adaptor protein)
- SLITRK5 (SLIT and NTRK like family member 5)
- SPSB3 (splA/ryanodine receptor domain and SOCS box containing 3)
- CKAP2 (cytoskeleton associated protein 2)
- TUBB2B (tubulin beta 2B class IIb)
- DNAJC18 (DnaJ heat shock protein family (Hsp40) member C18)
- PBX2 (PBX homeobox 2)
- KDSR (3-ketodihydrosphingosine reductase)
- HAUS1 (HAUS augmin like complex subunit 1)
- ZNF2 (zinc finger protein 2)
- EPHX2 (epoxide hydrolase 2)
- NDUFAF1 (NADH:ubiquinone oxidoreductase complex assembly factor 1)
- GTPBP6 (GTP binding protein 6)
- ZNG1A (Zn regulated GTPase metalloprotein activator 1A)
- CDCA7 (cell division cycle associated 7)
- ATOSB (atos homolog B)
- RPH3A (rabphilin 3A)
- PMVK (phosphomevalonate kinase)
- PPIL6 (peptidylprolyl isomerase like 6)
- RIMS3 (regulating synaptic membrane exocytosis 3)
- ANGPT2 (angiopoietin 2)
- SNX15 (sorting nexin 15)
- TSPAN13 (tetraspanin 13)
- ZNF584 (zinc finger protein 584)
- ALDH1L2 (aldehyde dehydrogenase 1 family member L2)
- ZMYM5 (zinc finger MYM-type containing 5)
- VPS35 (VPS35 retromer complex component)
- HK2 (hexokinase 2)
- NCAPD3 (non-SMC condensin II complex subunit D3)
- SLC17A7 (solute carrier family 17 member 7)
- GCK (glucokinase)
- MPZL2 (myelin protein zero like 2)
- STAT6 (signal transducer and activator of transcription 6)
- SNRNP35 (small nuclear ribonucleoprotein U11/U12 subunit 35)
